# CPC006 WSUDLCL2 6H-BRD-K12184916-0.63

Organism: Homo sapiens
Source: Enrichr library LINCS L1000 Chem Pert
Set type: genes differentially expressed after treatment with a drug or compound
Resource: https://clue.io/

Up-regulated or higher (85):
- ABCF2 (ATP binding cassette subfamily F member 2)
- ACTB (actin beta)
- ADIPOR2 (adiponectin receptor 2)
- AGER (advanced glycosylation end-product specific receptor)
- AGFG2 (ArfGAP with FG repeats 2)
- ALDH18A1 (aldehyde dehydrogenase 18 family member A1)
- ALDH3A2 (aldehyde dehydrogenase 3 family member A2)
- ALDOB (aldolase, fructose-bisphosphate B)
- ANGEL2 (angel homolog 2)
- ANK1 (ankyrin 1)
- APOOL (apolipoprotein O like)
- ARHGAP33 (Rho GTPase activating protein 33)
- ATXN2L (ataxin 2 like)
- AURKB (aurora kinase B)
- BAZ2A (bromodomain adjacent to zinc finger domain 2A)
- BCAN (brevican)
- BOP1 (BOP1 ribosomal biogenesis factor)
- BTN3A1 (butyrophilin subfamily 3 member A1)
- C2CD2L (C2CD2 like)
- CA14 (carbonic anhydrase 14)
- CAPN1 (calpain 1)
- CAPN10 (calpain 10)
- CAST (calpastatin)
- CBLL1 (Cbl proto-oncogene like 1)
- CDC25B (cell division cycle 25B)
- CENPQ (centromere protein Q)
- CEP57 (centrosomal protein 57)
- CHAC1 (ChaC glutathione specific gamma-glutamylcyclotransferase 1)
- CHRNG (cholinergic receptor nicotinic gamma subunit)
- CLEC11A (C-type lectin domain containing 11A)
- CNOT7 (CCR4-NOT transcription complex subunit 7)
- COL11A1 (collagen type XI alpha 1 chain)
- CSF3R (colony stimulating factor 3 receptor)
- CTSL (cathepsin L)
- CYB561 (cytochrome b561)
- EI24 (EI24 autophagy associated transmembrane protein)
- EPHX2 (epoxide hydrolase 2)
- ESYT1 (extended synaptotagmin 1)
- FAM135A (family with sequence similarity 135 member A)
- FBXO9 (F-box protein 9)
- GATA3 (GATA binding protein 3)
- GATD3 (glutamine amidotransferase class 1 domain containing 3)
- GJD2 (gap junction protein delta 2)
- GPER1 (G protein-coupled estrogen receptor 1)
- HBB (hemoglobin subunit beta)
- HCCS (holocytochrome c synthase)
- HERPUD1 (homocysteine inducible ER protein with ubiquitin like domain 1)
- HOOK2 (hook microtubule tethering protein 2)
- IER3 (immediate early response 3)
- IL16 (interleukin 16)
- IL27RA (interleukin 27 receptor subunit alpha)
- INPP5D (inositol polyphosphate-5-phosphatase D)
- KAT7 (lysine acetyltransferase 7)
- KHDRBS3 (KH RNA binding domain containing, signal transduction associated 3)
- KIF18B (kinesin family member 18B)
- KIF22 (kinesin family member 22)
- KIF2A (kinesin family member 2A)
- NMT1 (N-myristoyltransferase 1)
- NPHS1 (NPHS1 adhesion molecule, nephrin)
- NPM1 (nucleophosmin 1)
- NR0B1 (nuclear receptor subfamily 0 group B member 1)
- NR0B2 (nuclear receptor subfamily 0 group B member 2)
- OTOF (otoferlin)
- PDE4DIP (phosphodiesterase 4D interacting protein)
- POLR1HASP (POLR1H antisense, pseudogene)
- PPM1H (protein phosphatase, Mg2+/Mn2+ dependent 1H)
- PPP2R5C (protein phosphatase 2 regulatory subunit B'gamma)
- PRY (PTPN13 like Y-linked)
- PTMA (prothymosin alpha)
- PTPN21 (protein tyrosine phosphatase non-receptor type 21)
- RELB (RELB proto-oncogene, NF-kB subunit)
- SEC63 (SEC63 protein translocation regulator)
- TBC1D31 (TBC1 domain family member 31)
- TRAPPC3 (trafficking protein particle complex subunit 3)
- VPS26C (VPS26 endosomal protein sorting factor C)
- WWC2 (WW and C2 domain containing 2)
- ZNF839 (zinc finger protein 839)
- ZNF93 (zinc finger protein 93)
- ZNHIT1 (zinc finger HIT-type containing 1)
- ZNRF4 (zinc and ring finger 4)
- ZRSR2 (zinc finger CCCH-type, RNA binding motif and serine/arginine rich 2)
- ZSCAN12 (zinc finger and SCAN domain containing 12)
- ZSCAN16 (zinc finger and SCAN domain containing 16)
- ZYX (zyxin)
- ZZEF1 (zinc finger ZZ-type and EF-hand domain containing 1)

Down-regulated or lower (80):
- AGGF1 (angiogenic factor with G-patch and FHA domains 1)
- AGRN (agrin)
- AJAP1 (adherens junctions associated protein 1)
- ANKRA2 (ankyrin repeat family A member 2)
- APOC4 (apolipoprotein C4)
- APOOL (apolipoprotein O like)
- AQP1 (aquaporin 1 (Colton blood group))
- ARHGAP35 (Rho GTPase activating protein 35)
- ASGR2 (asialoglycoprotein receptor 2)
- ASH1L (ASH1 like histone lysine methyltransferase)
- ATG12 (autophagy related 12)
- ATP2B4 (ATPase plasma membrane Ca2+ transporting 4)
- BATF (basic leucine zipper ATF-like transcription factor)
- BDH2 (3-hydroxybutyrate dehydrogenase 2)
- BEX4 (brain expressed X-linked 4)
- BRCA2 (BRCA2 DNA repair associated)
- BSPRY (B-box and SPRY domain containing)
- CBFA2T2 (CBFA2/RUNX1 partner transcriptional co-repressor 2)
- CD320 (CD320 molecule)
- CD4 (CD4 molecule)
- CD6 (CD6 molecule)
- CHMP6 (charged multivesicular body protein 6)
- CHST3 (carbohydrate sulfotransferase 3)
- CIZ1 (CDKN1A interacting zinc finger protein 1)
- CLCN7 (Cl-/H+ antiporter 7)
- CLTA (clathrin light chain A)
- CNOT8 (CCR4-NOT transcription complex subunit 8)
- COL11A2 (collagen type XI alpha 2 chain)
- CPNE6 (copine 6)
- CR2 (complement C3d receptor 2)
- CSHL1 (chorionic somatomammotropin hormone like 1)
- DICER1 (dicer 1, ribonuclease III)
- DNAJC4 (DnaJ heat shock protein family (Hsp40) member C4)
- DSG2 (desmoglein 2)
- ECD (ecdysoneless cell cycle regulator)
- EED (embryonic ectoderm development)
- FAM131B (family with sequence similarity 131 member B)
- FHL2 (four and a half LIM domains 2)
- FKBP14 (FKBP prolyl isomerase 14)
- FKBP4 (FKBP prolyl isomerase 4)
- FMO2 (flavin containing dimethylaniline monoxygenase 2)
- FXYD5 (FXYD domain containing ion transport regulator 5)
- GAR1 (GAR1 ribonucleoprotein)
- GART (phosphoribosylglycinamide formyltransferase, phosphoribosylglycinamide synthetase, phosphoribosylaminoimidazole synthetase)
- GDI2 (GDP dissociation inhibitor 2)
- GH1 (growth hormone 1)
- GLP2R (glucagon like peptide 2 receptor)
- GRN (granulin precursor)
- H4C4 (H4 clustered histone 4)
- HADHB (hydroxyacyl-CoA dehydrogenase trifunctional multienzyme complex subunit beta)
- HDGFL3 (HDGF like 3)
- HEMK1 (HemK methyltransferase 1, mitochondrial release factors N(5)-glutamine)
- HNRNPL (heterogeneous nuclear ribonucleoprotein L)
- HSPH1 (heat shock protein family H (Hsp110) member 1)
- IGFBP1 (insulin like growth factor binding protein 1)
- IGHM (immunoglobulin heavy constant mu)
- KCND3 (potassium voltage-gated channel subfamily D member 3)
- LRP10 (LDL receptor related protein 10)
- MELK (maternal embryonic leucine zipper kinase)
- NAXD (NAD(P)HX dehydratase)
- NEU2 (neuraminidase 2)
- NQO2 (N-ribosyldihydronicotinamide:quinone dehydrogenase 2)
- NREP (neuronal regeneration related protein)
- NRSN2 (neurensin 2)
- PLXNB1 (plexin B1)
- PRELP (proline and arginine rich end leucine rich repeat protein)
- RBKS (ribokinase)
- RNASEH2A (ribonuclease H2 subunit A)
- SESN1 (sestrin 1)
- SUPV3L1 (Suv3 like RNA helicase)
- TCF3 (transcription factor 3)
- ZNF862 (zinc finger protein 862)
- ZSCAN18 (zinc finger and SCAN domain containing 18)
- ZSCAN2 (zinc finger and SCAN domain containing 2)
- ZSCAN5A (zinc finger and SCAN domain containing 5A)
- ZSWIM1 (zinc finger SWIM-type containing 1)
- ZWILCH (zwilch kinetochore protein)
- ZWINT (ZW10 interacting kinetochore protein)
- ZXDB (zinc finger X-linked duplicated B)
- ZXDC (ZXD family zinc finger C)
